Gene set: EIF2AK3
Species: Homo sapiens
Database: Harmonizome dataset CM4AI KOLF21J CRISPRi Gene Perturbation Atlas
Description: eukaryotic translation initiation factor 2-alpha kinase 3. The protein encoded by this gene phosphorylates the alpha subunit of eukaryotic translation-initiation factor 2 (EIF2), leading to its inactivation, and thus to a rapid reduction of translational initiation and repression of global protein synthesis. It is a type I membrane protein located in the endoplasmic reticulum (ER), where it is induced by ER stress caused by malfolded proteins. Mutations in this gene are associated with Wolcott-Rallison syndrome. [provided by RefSeq, Jan 2010] (NCBI Entrez Gene Database, 9451)
Set type: gene perturbation
Association: gene-gene perturbation associations by differential expression of gene A following perturbation of gene B
Measurement: gene expression by RNA-seq

Increased expression (244):
PCDHA1, A4GALT, IL22RA1, CABP4, TXNDC8, PRSS41, PON1, PKP1, HGD, SERPINE1, DPEP2, TOMM20L, LRRC8E, SLC5A8, SLC6A4, OR2A25, SCARA5, SYCP2, MEP1B, P2RY2, WEE2, GJA5, TMPRSS11E, HMGCLL1, SLC6A18,
DNAJC5B, AADACL3, LYVE1, C6orf58, NUDT18, SHE, RFX6, OXT, B3GNT9, MMP28, ATOH8, PRDM12, CPLX1, RSPH1, PLXNA4, F2, OR6A2, SLC28A2, SLC30A2, DIRAS2, GYPB, TAL2, CA6, REN, SERF1B,
SUSD2, SFTPB, ABCG5, KCNIP3, HIC1, GGT5, OR9H1, JAML, MSANTD5, GPRASP3, EPOP, ANGPTL8, PHF24, EIF2S3B, TMOD4, ZAR1, ST6GALNAC2, PROP1, CFAP141, ELOA2, PPDPFL, SPMIP10, TNS1-AS1, MAP3K4-AS1, SAXO4,
LOC124906010, CTXND1, GREP1, H3C14, MYMK, CFAP276, CPHXL, TRPC7, SPRR2A, MLN, RGS21, GLIPR1L2, ATP2B3, C1QL2, ZAN, TPTE, GGACT, CYP3A4, NR1I3, TNFRSF18, PCDHB11, SAA2, FAM131C, GPR132, MYZAP,
ACSL5, WDR64, CYLC2, SHROOM1, DOK7, ARMCX5-GPRASP2, GATA2, TMEM170A, MS4A5, CSF1, IFIT1, PCDHGB2, GOLGA6C, C11orf16, TREH, EMP1, CGB7, C2CD4C, MUC17, BCO1, IL1B, KLK14, CYP1A2, KRT222, C11orf96,
EBF4, CCDC154, GLYATL3, KCNK3, KCNK9, CLIC5, OR56A3, TCAP, ADGRA1, S100A14, PRDM9, MDGA1, KLK4, RGS8, PFN4, LRRC25, CITED1, SERPINB8, DRC1, TEX26, SLC36A2, MZB1, SEZ6L, NCR3, DND1,
TMEM31, KLK2, ZC3H11D, ITGB7, ITGB2, TF, COL9A2, RBM24, SCNN1D, PLA2G12B, DLX3, CFH, CYP3A43, MAGEC3, DEFB134, NEUROD4, PRG2, ZNF534, CHRM4, ROM1, R3HDM4, ZC2HC1B, GALNT9, FGF17, SLCO1C1,
ATP6V0D2, GREM1, CIB4, SHISA3, SYTL5, CDCP2, JAM3, CLCA2, CMPK2, ZMYND15, NWD2, PRSS54, PCDHGA11, GAD1, CNTN2, CYSRT1, CD177, C4orf51, NPR3, KIR3DL2, SYNE3, BPIFA3, FADS6, CHAD, ALOX15B,
TLR5, RHBDL2, CLPX, SLC35A5, LAMTOR1, CYP2R1, GCOM1, FMO1, H2BC17, FUT4, PLGRKT, NPM2, ITGA11, GDNF, ABCA2, TAF3, AMDHD2, ANKRD13A, NIT1, KASH5, SREBF2, GPC3, CNPY2, TSPAN18, POLRMT,
STK10, TMEM65, SLC14A2, GRIPAP1, GSN, H4C4, AS3MT, TBCK, DLST, DCAF10, PET100, ACACA, STAM, GAP43, MIOS, TCEAL2, VPS13A, ZGPAT, KDR

Decreased expression (118):
- IL23A (interleukin 23 subunit alpha)
- TGFB2 (transforming growth factor beta 2)
- NEU4 (neuraminidase 4)
- RSPO3 (R-spondin 3)
- ZNF718 (zinc finger protein 718)
- LRRC55 (leucine rich repeat containing 55)
- SON (SON DNA and RNA binding protein)
- SLC16A11 (solute carrier family 16 member 11)
- CD19 (CD19 molecule)
- N4BP2 (NEDD4 binding protein 2)
- ZNF491 (zinc finger protein 491)
- PTGER2 (prostaglandin E receptor 2)
- REEP6 (receptor accessory protein 6)
- NLRP10 (NLR family pyrin domain containing 10)
- SOST (sclerostin)
- SLC10A4 (solute carrier family 10 member 4)
- SPN (sialophorin)
- TRMT10A (tRNA methyltransferase 10A)
- EPHX4 (epoxide hydrolase 4)
- PLK5 (polo like kinase 5 (inactive))
- EIF3J (eukaryotic translation initiation factor 3 subunit J)
- KCNIP2 (potassium voltage-gated channel interacting protein 2)
- TNS4 (tensin 4)
- ANKRD7 (ankyrin repeat domain 7)
- INHBE (inhibin subunit beta E)
- CCDC158 (coiled-coil domain containing 158)
- PVRIG (PVR related immunoglobulin domain containing)
- C1QTNF7 (C1q and TNF related 7)
- C3 (complement C3)
- CNTN3 (contactin 3)
- CAPN6 (calpain 6)
- VEGFD (vascular endothelial growth factor D)
- H4C12 (H4 clustered histone 12)
- SERPINB4 (serpin family B member 4)
- BCL6 (BCL6 transcription repressor)
- SMIM47 (small integral membrane protein 47)
- APOBEC2 (apolipoprotein B mRNA editing enzyme catalytic subunit 2)
- BMP2 (bone morphogenetic protein 2)
- ERVFRD-1 (endogenous retrovirus group FRD member 1, envelope)
- ZNF547 (zinc finger protein 547)
- FOSL2 (FOS like 2, AP-1 transcription factor subunit)
- TIGD6 (tigger transposable element derived 6)
- PEBP4 (phosphatidylethanolamine binding protein 4)
- ENTPD2 (ectonucleoside triphosphate diphosphohydrolase 2)
- S1PR5 (sphingosine-1-phosphate receptor 5)
- SCN7A (sodium voltage-gated channel alpha subunit 7)
- TRIM38 (tripartite motif containing 38)
- C2orf81 (chromosome 2 open reading frame 81)
- ADPRM (ADP-ribose/CDP-alcohol diphosphatase, manganese dependent)
- TRMT112 (tRNA methyltransferase activator subunit 11-2)
- CENPT (centromere protein T)
- H3C1 (H3 clustered histone 1)
- KIF2C (kinesin family member 2C)
- ACOT2 (acyl-CoA thioesterase 2)
- STEEP1 (STING1 ER exit protein 1)
- HMGXB4 (HMG-box containing 4)
- SLC71A1 (solute carrier family 71 member 1)
- LRRC59 (leucine rich repeat containing 59)
- GLYCTK (glycerate kinase)
- RERG (RAS like estrogen regulated growth inhibitor)
- ZFP28 (ZFP28 zinc finger protein)
- PCDH17 (protocadherin 17)
- PLSCR2 (phospholipid scramblase 2)
- ANKRD31 (ankyrin repeat domain 31)
- TPD52L2 (TPD52 like 2)
- HEMK2 (HemK methyltransferase 2, ETF1 glutamine and histone H4 lysine)
- PRR15 (proline rich 15)
- FIP1L1 (factor interacting with PAPOLA and CPSF1)
- ZFAND4 (zinc finger AN1-type containing 4)
- ATPAF2 (ATP synthase mitochondrial F1 complex assembly factor 2)
- ZNF395 (zinc finger protein 395)
- GDPD2 (glycerophosphodiester phosphodiesterase domain containing 2)
- YARS2 (tyrosyl-tRNA synthetase 2)
- MXD1 (MAX dimerization protein 1)
- ZNF497 (zinc finger protein 497)
- AMMECR1L (AMMECR1 like)
- SNRPD3 (small nuclear ribonucleoprotein D3 polypeptide)
- FZD7 (frizzled class receptor 7)
- NPM3 (nucleophosmin/nucleoplasmin 3)
- DPYSL4 (dihydropyrimidinase like 4)
- CCNK (cyclin K)
- METTL16 (methyltransferase 16, RNA N6-adenosine)
- LIMD1 (LIM domain containing 1)
- FABP5 (fatty acid binding protein 5)
- REEP4 (receptor accessory protein 4)
- EGLN2 (egl-9 family hypoxia inducible factor 2)
- MGST1 (microsomal glutathione S-transferase 1)
- RABAC1 (Rab acceptor 1)
- FAM162A (family with sequence similarity 162 member A)
- ADSS2 (adenylosuccinate synthase 2)
- UQCRB (ubiquinol-cytochrome c reductase binding protein)
- EAF2 (ELL associated factor 2)
- SKP1 (S-phase kinase associated protein 1)
- SERTAD2 (SERTA domain containing 2)
- MROH9 (maestro heat like repeat family member 9)
- ARL11 (ARF like GTPase 11)
- MAGI2 (membrane associated guanylate kinase, WW and PDZ domain containing 2)
- PANK4 (pantothenate kinase 4 (inactive))
- INSC (INSC spindle orientation adaptor protein)
- ALDH1A3 (aldehyde dehydrogenase 1 family member A3)
- RPL8 (ribosomal protein L8)
- PCDHB14 (protocadherin beta 14)
- FXYD7 (FXYD domain containing ion transport regulator 7)
- SLC24A1 (solute carrier family 24 member 1)
- ETV3 (ETS variant transcription factor 3)
- ANGPTL1 (angiopoietin like 1)
- HSPD1 (heat shock protein family D (Hsp60) member 1)
- MVD (mevalonate diphosphate decarboxylase)
- ACTN1 (actinin alpha 1)
- CNPPD1 (cyclin Pas1/PHO80 domain containing 1)
- SUN1 (Sad1 and UNC84 domain containing 1)
- ODC1 (ornithine decarboxylase 1)
- PFDN2 (prefoldin subunit 2)
- UBE4A (ubiquitination factor E4A)
- BLZF1 (basic leucine zipper nuclear factor 1)
- ARL6IP5 (ARF like GTPase 6 interacting protein 5)
- IP6K2 (inositol hexakisphosphate kinase 2)
- CHAC2 (ChaC glutathione specific gamma-glutamylcyclotransferase 2)
